Set: CPC006 HEPG2 6H-BRD-K89692698-160.0
Species: Homo sapiens
Database: Enrichr library LINCS L1000 Chem Pert
Set type: genes differentially expressed after treatment with a drug or compound
Resource: https://clue.io/

Up-regulated or higher (41):
ADH5, ARHGAP22, ARHGAP33, ASAH1, ASRGL1, BATF, BCKDK, BCL10, C5, CA4, CBFA2T2, CCDC144A, CCL25, CDH3, CDHR1, CEP72, CEP76, CHRDL1, CHRNA9, CLCN7, CLPX, CNMD, COL1A1, DBH, DICER1,
DLGAP4, DSG2, EBP, ERLIN1, GNB5, HBB, HDAC6, HSPH1, IGHM, JPT2, KIF5C, MELK, NAXD, OXA1L, PPFIBP2, SLC5A6

Down-regulated or lower (25):
- OSBPL7 (oxysterol binding protein like 7)
- CD68 (CD68 molecule)
- CDK10 (cyclin dependent kinase 10)
- COPZ1 (coat protein complex I subunit zeta 1)
- ZNF821 (zinc finger protein 821)
- PRKG1 (protein kinase cGMP-dependent 1)
- ASF1A (anti-silencing function 1A histone chaperone)
- OR10J1 (olfactory receptor family 10 subfamily J member 1)
- ZNF91 (zinc finger protein 91)
- IMPG1 (interphotoreceptor matrix proteoglycan 1)
- ACAA2 (acetyl-CoA acyltransferase 2)
- ITIH4 (inter-alpha-trypsin inhibitor heavy chain 4)
- ASMTL-AS1 (ASMTL antisense RNA 1)
- ATP6V1D (ATPase H+ transporting V1 subunit D)
- HMOX1 (heme oxygenase 1)
- INO80B (INO80 complex subunit B)
- DPY19L2P2 (DPY19L2 pseudogene 2)
- KRT31 (keratin 31)
- IFNA2 (interferon alpha 2)
- KNOP1 (lysine rich nucleolar protein 1)
- GABBR1 (gamma-aminobutyric acid type B receptor subunit 1)
- APOOL (apolipoprotein O like)
- BABAM2 (BRISC and BRCA1 A complex member 2)
- ZNF862 (zinc finger protein 862)
- NPR2 (natriuretic peptide receptor 2)
